Organism: Homo sapiens
Source: Enrichr library LINCS L1000 Chem Pert
Set type: genes differentially expressed after treatment with a drug or compound
Resource: https://clue.io/

Up-regulated or higher (95):
- NKAPD1 (NKAP domain containing 1)
- RPAP1 (RNA polymerase II associated protein 1)
- APBA1 (amyloid beta precursor protein binding family A member 1)
- BATF (basic leucine zipper ATF-like transcription factor)
- CASKIN2 (CASK interacting protein 2)
- CPD (carboxypeptidase D)
- EPOR (erythropoietin receptor)
- SLC14A2 (solute carrier family 14 member 2)
- STIMATE (STIM activating enhancer)
- CLDN15 (claudin 15)
- GRN (granulin precursor)
- CACNA1I (calcium voltage-gated channel subunit alpha1 I)
- DMWD (DM1 locus, WD repeat containing)
- SLC27A3 (solute carrier family 27 member 3)
- KNL1 (kinetochore scaffold 1)
- IGHM (immunoglobulin heavy constant mu)
- ABCF2 (ATP binding cassette subfamily F member 2)
- ADH5 (alcohol dehydrogenase 5 (class III), chi polypeptide)
- ABCA4 (ATP binding cassette subfamily A member 4)
- SPACA9 (sperm acrosome associated 9)
- BIRC2 (baculoviral IAP repeat containing 2)
- PRCP (prolylcarboxypeptidase)
- ACTG1 (actin gamma 1)
- HSP90B1 (heat shock protein 90 beta family member 1)
- FAIM (Fas apoptotic inhibitory molecule)
- SH3BP5 (SH3 domain binding protein 5)
- TANK (TRAF family member associated NFKB activator)
- DICER1 (dicer 1, ribonuclease III)
- HSPH1 (heat shock protein family H (Hsp110) member 1)
- GABRB3 (gamma-aminobutyric acid type A receptor subunit beta3)
- CEP68 (centrosomal protein 68)
- TRIM13 (tripartite motif containing 13)
- MELK (maternal embryonic leucine zipper kinase)
- PTK2B (protein tyrosine kinase 2 beta)
- LOXL1 (lysyl oxidase like 1)
- B9D2 (B9 domain containing 2)
- TLCD3A (TLC domain containing 3A)
- ERGIC3 (ERGIC and golgi 3)
- CLDN7 (claudin 7)
- ATP11A (ATPase phospholipid transporting 11A)
- COPZ2 (coat protein complex I subunit zeta 2)
- GTF2H3 (general transcription factor IIH subunit 3)
- PLS1 (plastin 1)
- ERLIN1 (ER lipid raft associated 1)
- JPT2 (Jupiter microtubule associated homolog 2)
- PAX8 (paired box 8)
- MBNL2 (muscleblind like splicing regulator 2)
- ATP6V0E1 (ATPase H+ transporting V0 subunit e1)
- C6orf62 (chromosome 6 open reading frame 62)
- ID4 (inhibitor of DNA binding 4)
- CEP76 (centrosomal protein 76)
- MPC2 (mitochondrial pyruvate carrier 2)
- TMEM258 (transmembrane protein 258)
- ACVR1 (activin A receptor type 1)
- CCDC59 (coiled-coil domain containing 59)
- C11orf71 (chromosome 11 open reading frame 71)
- CYP2E1 (cytochrome P450 family 2 subfamily E member 1)
- ESR1 (estrogen receptor 1)
- RAD50 (RAD50 double strand break repair protein)
- PTN (pleiotrophin)
- TCP11L1 (t-complex 11 like 1)
- ERG (ETS transcription factor ERG)
- C11ORF48
- GADD45B (growth arrest and DNA damage inducible beta)
- CDHR1 (cadherin related family member 1)
- DCK (deoxycytidine kinase)
- IDUA (alpha-L-iduronidase)
- ZNF586 (zinc finger protein 586)
- SIRT3 (sirtuin 3)
- APEH (acylaminoacyl-peptide hydrolase)
- EPB41L1 (erythrocyte membrane protein band 4.1 like 1)
- ALDH3A2 (aldehyde dehydrogenase 3 family member A2)
- BNC2 (basonuclin zinc finger protein 2)
- CCDC144A (coiled-coil domain containing 144A)
- L1CAM (L1 cell adhesion molecule)
- PKP3 (plakophilin 3)
- REG1CP (regenerating family member 1 gamma, pseudogene)
- NOTCH1 (notch receptor 1)
- APC2 (APC regulator of Wnt signaling pathway 2)
- AQP8 (aquaporin 8)
- ASRGL1 (asparaginase and isoaspartyl peptidase 1)
- CCL25 (C-C motif chemokine ligand 25)
- C5 (complement C5)
- SEC63 (SEC63 protein translocation regulator)
- GNAS (GNAS complex locus)
- HNF4G (hepatocyte nuclear factor 4 gamma)
- ENSA (endosulfine alpha)
- ZC3H7B (zinc finger CCCH-type containing 7B)
- FBXL12 (F-box and leucine rich repeat protein 12)
- AKAP8L (A-kinase anchoring protein 8 like)
- CCR9 (C-C motif chemokine receptor 9)
- GHR (growth hormone receptor)
- CCDC25 (coiled-coil domain containing 25)
- AASS (aminoadipate-semialdehyde synthase)
- EDA (ectodysplasin A)

Down-regulated or lower (37):
ACTL8 ZNHIT6 ZNF79 ZNF783 ALDH1A2 ATP6V0C TGFB1 CNDP2 GM2A ALDOC CTSE ATP2A3 LSM14A BLOC1S1 CALCRL LPGAT1 CTRL VIPAS39 ASMT HESX1 CD3G CD80 TAOK2 CD4 ARHGEF17
MARS1 ZNHIT2 CCHCR1 GNPAT EFR3B ARID4B IFNA2 GPR161 ASB4 ANK1 BLNK ADAMTS2

Set: CPC007 MCF7 6H-BRD-A47816767-10.0
